ETC-206_C-33 A
Homo sapiens, Harmonizome dataset Tahoe Therapeutics Tahoe 100M Perturbation Atlas

ETC-206 perturbation in C-33 A cell line (Tahoe Therapeutics)

Set type: drug perturbation
Association: gene-drug perturbation associations by differential expression of gene following drug perturbation
Measurement: gene expression by RNA-seq

Increased expression (100):
- HSP90AA1 (heat shock protein 90 alpha family class A member 1)
- HSP90AB1 (heat shock protein 90 alpha family class B member 1)
- ENO1 (enolase 1)
- CENPF (centromere protein F)
- ZNF608 (zinc finger protein 608)
- EEF2 (eukaryotic translation elongation factor 2)
- DNAJC5 (DnaJ heat shock protein family (Hsp40) member C5)
- HSPA8 (heat shock protein family A (Hsp70) member 8)
- BNIP3 (BCL2 interacting protein 3)
- RPL3 (ribosomal protein L3)
- HNRNPR (heterogeneous nuclear ribonucleoprotein R)
- COL5A2 (collagen type V alpha 2 chain)
- NPM1 (nucleophosmin 1)
- PCBP2 (poly(rC) binding protein 2)
- HSPD1 (heat shock protein family D (Hsp60) member 1)
- POTEF (POTE ankyrin domain family member F)
- SFPQ (splicing factor proline and glutamine rich)
- TOP2A (DNA topoisomerase II alpha)
- RPS3 (ribosomal protein S3)
- RPS12 (ribosomal protein S12)
- SRRM2 (serine/arginine repetitive matrix 2)
- MKI67 (marker of proliferation Ki-67)
- SYNE2 (spectrin repeat containing nuclear envelope protein 2)
- HNRNPA1 (heterogeneous nuclear ribonucleoprotein A1)
- SET (SET nuclear proto-oncogene)
- EIF4B (eukaryotic translation initiation factor 4B)
- APLP2 (amyloid beta precursor like protein 2)
- ACTG1 (actin gamma 1)
- EIF2AK2 (eukaryotic translation initiation factor 2 alpha kinase 2)
- UCHL1 (ubiquitin C-terminal hydrolase L1)
- HNRNPU (heterogeneous nuclear ribonucleoprotein U)
- USP9X (ubiquitin specific peptidase 9 X-linked)
- LDHA (lactate dehydrogenase A)
- CKAP5 (cytoskeleton associated protein 5)
- SMC1A (structural maintenance of chromosomes 1A)
- DST (dystonin)
- ADAR (adenosine deaminase RNA specific)
- EIF4G2 (eukaryotic translation initiation factor 4 gamma 2)
- HMGB2 (high mobility group box 2)
- EIF4A1 (eukaryotic translation initiation factor 4A1)
- UBR4 (ubiquitin protein ligase E3 component n-recognin 4)
- PCM1 (pericentriolar material 1)
- BAZ1B (bromodomain adjacent to zinc finger domain 1B)
- RPL4 (ribosomal protein L4)
- ARL6IP1 (ARL6 interacting reticulophagy regulator 1)
- NFE2L1 (NFE2 like bZIP transcription factor 1)
- TPR (translocated promoter region, nuclear basket protein)
- PRRC2C (proline rich coiled-coil 2C)
- USP47 (ubiquitin specific peptidase 47)
- SIK3 (SIK family kinase 3)
- MYL6 (myosin light chain 6)
- NFIB (nuclear factor I B)
- BCLAF1 (BCL2 associated transcription factor 1)
- HNRNPUL2 (heterogeneous nuclear ribonucleoprotein U like 2)
- SRRM1 (serine and arginine repetitive matrix 1)
- TPM3 (tropomyosin 3)
- GPBP1 (GC-rich promoter binding protein 1)
- KTN1 (kinectin 1)
- SOX5 (SRY-box transcription factor 5)
- BRD2 (bromodomain containing 2)
- MLLT10 (MLLT10 histone lysine methyltransferase DOT1L cofactor)
- HECTD1 (HECT domain E3 ubiquitin protein ligase 1)
- CENPE (centromere protein E)
- KIF5B (kinesin family member 5B)
- PABPC1 (poly(A) binding protein cytoplasmic 1)
- CSDE1 (cold shock domain containing E1)
- PPP1R15A (protein phosphatase 1 regulatory subunit 15A)
- YBX1 (Y-box binding protein 1)
- SNRNP70 (small nuclear ribonucleoprotein U1 subunit 70)
- THRAP3 (thyroid hormone receptor associated protein 3)
- ATRX (ATRX chromatin remodeler)
- UBXN4 (UBX domain protein 4)
- DEK (DEK proto-oncogene)
- RPS2 (ribosomal protein S2)
- TOP2B (DNA topoisomerase II beta)
- CTNNB1 (catenin beta 1)
- CCDC88A (coiled-coil and HOOK domain protein 88A)
- HP1BP3 (heterochromatin protein 1 binding protein 3)
- PNN (pinin, desmosome associated protein)
- TMEM259 (transmembrane protein 259)
- PPID (peptidylprolyl isomerase D)
- LSM14A (LSM14A mRNA processing body assembly factor)
- NR4A3 (nuclear receptor subfamily 4 group A member 3)
- YWHAH (tyrosine 3-monooxygenase/tryptophan 5-monooxygenase activation protein eta)
- EIF5AL1 (eukaryotic translation initiation factor 5A like 1)
- HSPE1 (heat shock protein family E (Hsp10) member 1)
- LOC102724023 (glutamine amidotransferase class 1 domain containing 3B)
- SPTBN1 (spectrin beta, non-erythrocytic 1)
- EIF3A (eukaryotic translation initiation factor 3 subunit A)
- PKM (pyruvate kinase M1/2)
- IPO7 (importin 7)
- HNRNPM (heterogeneous nuclear ribonucleoprotein M)
- POLR2B (RNA polymerase II subunit B)
- WLS (Wnt ligand secretion mediator)
- CNTRL (centriolin)
- WAC (WW domain containing adaptor with coiled-coil)
- ARHGEF12 (Rho guanine nucleotide exchange factor 12)
- BNC2 (basonuclin zinc finger protein 2)
- ID2 (inhibitor of DNA binding 2)
- SNRNP200 (small nuclear ribonucleoprotein U5 subunit 200)

Decreased expression (100):
- GAPDH (glyceraldehyde-3-phosphate dehydrogenase)
- HSP90B1 (heat shock protein 90 beta family member 1)
- TENM3 (teneurin transmembrane protein 3)
- NPAS3 (neuronal PAS domain protein 3)
- CTNNA3 (catenin alpha 3)
- SCD (stearoyl-CoA desaturase)
- HSPA5 (heat shock protein family A (Hsp70) member 5)
- ERBB4 (erb-b2 receptor tyrosine kinase 4)
- CTNNA2 (catenin alpha 2)
- TRIO (trio Rho guanine nucleotide exchange factor)
- NEBL (nebulette)
- SMYD3 (SET and MYND domain containing 3)
- RAD51B (RAD51 paralog B)
- ERO1A (endoplasmic reticulum oxidoreductase 1 alpha)
- RPS24 (ribosomal protein S24)
- APBB2 (amyloid beta precursor protein binding family B member 2)
- AGAP1 (ArfGAP with GTPase domain, ankyrin repeat and PH domain 1)
- CADM2 (cell adhesion molecule 2)
- RAP1B (RAP1B, member of RAS oncogene family)
- RPL34 (ribosomal protein L34)
- TAS2R14 (taste 2 receptor member 14)
- CELF2 (CUGBP Elav-like family member 2)
- RPS21 (ribosomal protein S21)
- RPS6 (ribosomal protein S6)
- RBPJ (recombination signal binding protein for immunoglobulin kappa J region)
- FOXO3 (forkhead box O3)
- IMMP2L (inner mitochondrial membrane peptidase subunit 2)
- HMGA1 (high mobility group AT-hook 1)
- TMSB10 (thymosin beta 10)
- RPL38 (ribosomal protein L38)
- OSBPL10 (oxysterol binding protein like 10)
- GBE1 (1,4-alpha-glucan branching enzyme 1)
- NR5A2 (nuclear receptor subfamily 5 group A member 2)
- SHROOM3 (shroom family member 3)
- RPS5 (ribosomal protein S5)
- TPD52 (tumor protein D52)
- KDM3A (lysine demethylase 3A)
- KIAA1958 (KIAA1958)
- TBC1D32 (TBC1 domain family member 32)
- EMP1 (epithelial membrane protein 1)
- MAP4 (microtubule associated protein 4)
- RPL35A (ribosomal protein L35a)
- NT5C2 (5'-nucleotidase, cytosolic II)
- WDR45B (WD repeat domain 45B)
- ZFP64 (ZFP64 zinc finger protein)
- HMGB1 (high mobility group box 1)
- PARD3 (par-3 family cell polarity regulator)
- ZCCHC7 (zinc finger CCHC-type containing 7)
- UBE2E2 (ubiquitin conjugating enzyme E2 E2)
- UBE2V1 (ubiquitin conjugating enzyme E2 V1)
- RPS11 (ribosomal protein S11)
- SBF2 (SET binding factor 2)
- ZFAND3 (zinc finger AN1-type containing 3)
- VPS13A (vacuolar protein sorting 13 homolog A)
- FMNL2 (formin like 2)
- MTHFD1L (methylenetetrahydrofolate dehydrogenase (NADP+ dependent) 1 like)
- ARFGEF3 (ARFGEF family member 3)
- RPS15 (ribosomal protein S15)
- ALDH7A1 (aldehyde dehydrogenase 7 family member A1)
- RPLP2 (ribosomal protein lateral stalk subunit P2)
- VDAC1 (voltage dependent anion channel 1)
- CAMTA1 (calmodulin binding transcription activator 1)
- H1-0 (H1.0 linker histone)
- IARS1 (isoleucyl-tRNA synthetase 1)
- GNPDA1 (glucosamine-6-phosphate deaminase 1)
- AP3B1 (adaptor related protein complex 3 subunit beta 1)
- UBE3C (ubiquitin protein ligase E3C)
- ARHGAP32 (Rho GTPase activating protein 32)
- CANX (calnexin)
- CASK (calcium/calmodulin dependent serine protein kinase)
- RERE (arginine-glutamic acid dipeptide repeats)
- LIMS1 (LIM zinc finger domain containing 1)
- PRKDC (protein kinase, DNA-activated, catalytic subunit)
- RPL32 (ribosomal protein L32)
- RPS29 (ribosomal protein S29)
- VIM (vimentin)
- HDLBP (high density lipoprotein binding protein)
- ZNF217 (zinc finger protein 217)
- PIK3C2A (phosphatidylinositol-4-phosphate 3-kinase catalytic subunit type 2 alpha)
- SLIT2 (slit guidance ligand 2)
- CACNB4 (calcium voltage-gated channel auxiliary subunit beta 4)
- TMEM123 (transmembrane protein 123)
- DOCK3 (dedicator of cytokinesis 3)
- FUS (FUS DNA/RNA binding protein)
- LRPPRC (leucine rich pentatricopeptide repeat containing)
- HMGA2 (high mobility group AT-hook 2)
- UBR5 (ubiquitin protein ligase E3 component n-recognin 5)
- ZNF33A (zinc finger protein 33A)
- TBC1D22A (TBC1 domain family member 22A)
- FNDC3B (fibronectin type III domain containing 3B)
- RPL28 (ribosomal protein L28)
- NF1 (neurofibromin 1)
- ANXA2 (annexin A2)
- NGLY1 (N-glycanase 1)
- EGR1 (early growth response 1)
- SALL4 (spalt like transcription factor 4)
- LMAN1 (lectin, mannose binding 1)
- S100A10 (S100 calcium binding protein A10)
- TTC28 (tetratricopeptide repeat domain 28)
- MAPK8 (mitogen-activated protein kinase 8)
